Organism: Homo sapiens
Source: Enrichr library LINCS L1000 Chem Pert
Set type: genes differentially expressed after treatment with a drug or compound
Resource: https://clue.io/

Up-regulated or higher (27):
C19orf53, PTK2B, GTPBP1, NKAPD1, BIRC2, ADH5, CDC40, AASS, PLCE1, ABCA4, EPS8L2, FLJ42627, CGREF1, GHR, RAP1GAP, NPBWR2, CCDC144A, FAIM, AGO2, GRN, PMP22, NR2F6, NTRK2, GTF2H3, NOTCH1,
FOXG1, CEP76

Down-regulated or lower (11):
- ADCK2 (aarF domain containing kinase 2)
- FOXN1 (forkhead box N1)
- GAS2 (growth arrest specific 2)
- HSPH1 (heat shock protein family H (Hsp110) member 1)
- IGFBP1 (insulin like growth factor binding protein 1)
- IGFBP2 (insulin like growth factor binding protein 2)
- IGHM (immunoglobulin heavy constant mu)
- MELK (maternal embryonic leucine zipper kinase)
- NRG1 (neuregulin 1)
- ZNF586 (zinc finger protein 586)
- ZNF862 (zinc finger protein 862)

Gene list: CPC012 A375 6H-BRD-K26818574-10.0
